Set: AZD 6482
Species: Homo sapiens
Database: Enrichr library Proteomics Drug Atlas 2023
Set type: proteins whose abundance changes after treatment with a compound
Resource: https://www.nature.com/articles/s41587-022-01539-0

Up-regulated or higher (145):
- AASS (aminoadipate-semialdehyde synthase)
- ABHD3 (abhydrolase domain containing 3, phospholipase)
- ABTB1 (ankyrin repeat and BTB domain containing 1)
- ACSM3 (acyl-CoA synthetase medium chain family member 3)
- ADCK1 (aarF domain containing kinase 1)
- AHNAK2 (AHNAK nucleoprotein 2)
- AKAP12 (A-kinase anchoring protein 12)
- ALDH1A1 (aldehyde dehydrogenase 1 family member A1)
- ALDH3B1 (aldehyde dehydrogenase 3 family member B1)
- ALDH6A1 (aldehyde dehydrogenase 6 family member A1)
- APOBEC3F (apolipoprotein B mRNA editing enzyme catalytic subunit 3F)
- APPL2 (adaptor protein, phosphotyrosine interacting with PH domain and leucine zipper 2)
- ARID5B (AT-rich interaction domain 5B)
- BLOC1S3 (biogenesis of lysosomal organelles complex 1 subunit 3)
- BMP4 (bone morphogenetic protein 4)
- BNIP2 (BCL2 interacting protein 2)
- CASTOR2 (cytosolic arginine sensor for mTORC1 subunit 2)
- CBR4 (carbonyl reductase 4)
- CD109 (CD109 molecule)
- CDKN1B (cyclin dependent kinase inhibitor 1B)
- CEMIP (cell migration inducing hyaluronidase 1)
- CEP68 (centrosomal protein 68)
- CLDN3 (claudin 3)
- CLNS1A (chloride nucleotide-sensitive channel 1A)
- COQ8A (coenzyme Q8A)
- CRAT (carnitine O-acetyltransferase)
- CTHRC1 (collagen triple helix repeat containing 1)
- CTNND2 (catenin delta 2)
- CYB5B (cytochrome b5 type B)
- CYBRD1 (cytochrome b reductase 1)
- CYP24A1 (cytochrome P450 family 24 subfamily A member 1)
- DAP (death associated protein)
- DENND3 (DENN domain containing 3)
- DHTKD1 (dehydrogenase E1 and transketolase domain containing 1)
- DMTN (dematin actin binding protein)
- DNAH1 (dynein axonemal heavy chain 1)
- DOCK4 (dedicator of cytokinesis 4)
- DPYSL2 (dihydropyrimidinase like 2)
- DUSP6 (dual specificity phosphatase 6)
- ELF1 (E74 like ETS transcription factor 1)
- ELK3 (ETS transcription factor ELK3)
- ELMO3 (engulfment and cell motility 3)
- ENPP5 (ectonucleotide pyrophosphatase/phosphodiesterase family member 5)
- ERBB3 (erb-b2 receptor tyrosine kinase 3)
- EVPL (envoplakin)
- F2RL1 (F2R like trypsin receptor 1)
- FBXL20 (F-box and leucine rich repeat protein 20)
- FBXL8 (F-box and leucine rich repeat protein 8)
- FGFBP1 (fibroblast growth factor binding protein 1)
- FZD1 (frizzled class receptor 1)
- FZD7 (frizzled class receptor 7)
- GRAMD2B (GRAM domain containing 2B)
- GRB7 (growth factor receptor bound protein 7)
- GRN (granulin precursor)
- GSDME (gasdermin E)
- HECA (HECA ribonucleoprotein granule regulator)
- HMGCR (3-hydroxy-3-methylglutaryl-CoA reductase)
- IRF9 (interferon regulatory factor 9)
- IRS2 (insulin receptor substrate 2)
- ITGB4 (integrin subunit beta 4)
- ITGB8 (integrin subunit beta 8)
- KANK3 (KN motif and ankyrin repeat domains 3)
- KLHL36 (kelch like family member 36)
- LDHD (lactate dehydrogenase D)
- LINGO1 (leucine rich repeat and Ig domain containing 1)
- LRP11 (LDL receptor related protein 11)
- LTBP3 (latent transforming growth factor beta binding protein 3)
- LYRM1 (LYR motif containing 1)
- MAFF (MAF bZIP transcription factor F)
- MAGI1 (membrane associated guanylate kinase, WW and PDZ domain containing 1)
- MAN1A1 (mannosidase alpha class 1A member 1)
- MARF1 (meiosis regulator and mRNA stability factor 1)
- MFSD6 (major facilitator superfamily domain containing 6)
- MISP3 (MISP family member 3)
- MMAA (metabolism of cobalamin associated A)
- MOSPD1 (motile sperm domain containing 1)
- MSRB2 (methionine sulfoxide reductase B2)
- MT2A (metallothionein 2A)
- NDRG1 (N-myc downstream regulated 1)
- NIPSNAP3A (nipsnap homolog 3A)
- NOVA1 (NOVA alternative splicing regulator 1)
- NR1D1 (nuclear receptor subfamily 1 group D member 1)
- NR4A2 (nuclear receptor subfamily 4 group A member 2)
- OPTN (optineurin)
- PAIP2 (poly(A) binding protein interacting protein 2)
- PALM (paralemmin)
- PARP9 (poly(ADP-ribose) polymerase family member 9)
- PBXIP1 (PBX homeobox interacting protein 1)
- PCMTD2 (protein-L-isoaspartate (D-aspartate) O-methyltransferase domain containing 2)
- PDCD4 (programmed cell death 4)
- PDK2 (pyruvate dehydrogenase kinase 2)
- PDLIM5 (PDZ and LIM domain 5)
- PLEKHG1 (pleckstrin homology and RhoGEF domain containing G1)
- PPL (periplakin)
- PRKAA2 (protein kinase AMP-activated catalytic subunit alpha 2)
- PTMA (prothymosin alpha)
- PTMS (parathymosin)
- R3HDM2 (R3H domain containing 2)
- RAB26 (RAB26, member RAS oncogene family)
- RBL2 (RB transcriptional corepressor like 2)
- RCN2 (reticulocalbin 2)
- RGL3 (ral guanine nucleotide dissociation stimulator like 3)
- RTN2 (reticulon 2)
- SARDH (sarcosine dehydrogenase)
- SCNN1A (sodium channel epithelial 1 subunit alpha)
- SDHAF4 (succinate dehydrogenase complex assembly factor 4)
- SEMA3A (semaphorin 3A)
- SERINC5 (serine incorporator 5)
- SERPINE1 (serpin family E member 1)
- SGSM1 (small G protein signaling modulator 1)
- SH3BP5L (SH3 binding domain protein 5 like)
- SPOP (speckle type BTB/POZ protein)
- SQLE (squalene epoxidase)
- SREBF2 (sterol regulatory element binding transcription factor 2)
- STYK1 (STY kinase 1)
- SUSD2 (sushi domain containing 2)
- SYNE2 (spectrin repeat containing nuclear envelope protein 2)
- TBC1D8 (TBC1 domain family member 8)
- TCEAL4 (transcription elongation factor A like 4)
- TCF7 (transcription factor 7)
- TCF7L2 (transcription factor 7 like 2)
- TCTN2 (tectonic family member 2)
- TFDP2 (transcription factor Dp-2)
- TFPI (tissue factor pathway inhibitor)
- THSD4 (thrombospondin type 1 domain containing 4)
- TM7SF2 (transmembrane 7 superfamily member 2)
- TMEM87B (transmembrane protein 87B)
- TMT1A (thiol methyltransferase 1A)
- TNNC2 (troponin C2, fast skeletal type)
- TPM1 (tropomyosin 1)
- TRAPPC6A (trafficking protein particle complex subunit 6A)
- TRIB1 (tribbles pseudokinase 1)
- TST (thiosulfate sulfurtransferase)
- ULK1 (unc-51 like autophagy activating kinase 1)
- UNG (uracil DNA glycosylase)
- WDR19 (WD repeat domain 19)
- WDTC1 (WD and tetratricopeptide repeats 1)
- WNT16 (Wnt family member 16)
- XBP1 (X-box binding protein 1)
- ZC3H6 (zinc finger CCCH-type containing 6)
- ZFAT (zinc finger and AT-hook domain containing)
- ZG16B (zymogen granule protein 16B)
- ZNF428 (zinc finger protein 428)
- ZNF446 (zinc finger protein 446)
- ZNF696 (zinc finger protein 696)

Down-regulated or lower (147):
KIF2C HOXB9 CENPE CDCA2 PRELID3B RPL18A AURKA ATMIN FOXO3 NOS3 OSGIN2 CDKN3 SEMA7A SGO2 NOP53 CCNB2 FOXJ2 MICOS10 CALCOCO2 EREG TOP2A DEPDC1B SLC7A6 KMT5A RCHY1
CD320 YRDC GRB2 METTL5 SLC7A2 SNRNP35 DMTF1 PBK SLC3A2 CDC6 ZNF805 STEAP1 AREG ADIPOR1 ARHGAP19 SLC26A11 BAIAP2 IPPK VIM ELOB ABTB2 SLC1A4 SLC1A5 AEN DIPK1B
CHAC2 PPP1R15B NAT9 SLC7A5 JUN ASNS RFNG BUB1 DCHS1 ZFHX4 CHAC1 DLGAP5 PCK2 UPP1 AMD1 GPAT3 BOLA2 PYROXD1 SRXN1 NAGS TIMM10B CPAP UBE2S SYTL3 FDXACB1
TTLL4 RNF111 BHLHA15 CLCN5 TRIM16 SHCBP1 TAX1BP1 KIF1B GRB10 SQSTM1 SACK1D PDSS1 DES SLC7A11 KCTD5 GRPEL2 CIAO2B CCNA1 MFAP3L TAF11 RPL35A F3 FUT1 JDP2 ASB6
NOCT GAS2L3 MICA PLK1 SLC6A9 CHST3 QTMAN DUOX1 TOMM5 TNFRSF1A DUSP14 PSRC1 UCK2 IFRD1 SLC6A8 SIPA1L2 PSAT1 ZUP1 MYO15A LTO1 ZFP36 PRR11 RPL34 SMTN SHQ1
SLC39A14 RASA3 DEPDC7 STC2 SESN2 RPS12 VPS37A CCNB1 GPT2 CDC20 RGN SETDB2 SOCS2 TUBE1 TPT1 SDC1 CEBPB MID1IP1 TNFRSF10A MTRR MAGEA2 KPNA2
